Organism: Homo sapiens
Source: Harmonizome dataset Carcinogenome Chemical Perturbation Carcinogenicity Signatures
Set type: small molecule perturbation
Association: gene-small molecule perturbation associations by differential expression of gene following small molecule perturbation
Measurement: gene expression by L1000 assay

Increased expression (21):
HYOU1, SMNDC1, UBE4A, CYB561, EXOSC4, NOL8, LSR, ABCF3, CHPF, VAV3, ZMPSTE24, TEX10, NFRKB, TBC1D10C, GPER1, ICE1, CBLIF, PLD2, EI24, COPS7B, FPGS

Decreased expression (18):
PDLIM1, DMAC2L, LYPLA1, HPRT1, CCDC86, SNX6, MRPL15, PEX26, STUB1, CPNE3, ABL1, GNB1, CXADR, CCDC6, MNAT1, PLXDC2, ZNF652, RANGRF

Gene list: CRCGN015_HEPG2_48H:P21
spironolactone 11.24 um perturbation at 48 h in HEPG2 (Carcinogenome)
